Gene set: BRD-K34320757
Species: Homo sapiens
Database: Harmonizome dataset LINCS L1000 CMAP Chemical Perturbation Consensus Signatures
Set type: small molecule perturbation
Association: gene-small molecule associations by differential expression of gene following small molecule perturbation
Measurement: gene expression by L1000 assay

Increased expression (10):
- VIPR1 (vasoactive intestinal peptide receptor 1)
- PRKCD (protein kinase C delta)
- ADCY6 (adenylate cyclase 6)
- FBXO46 (F-box protein 46)
- DIPK2B (divergent protein kinase domain 2B)
- TGM4 (transglutaminase 4)
- ZNF609 (zinc finger protein 609)
- GREB1L (GREB1 like retinoic acid receptor coactivator)
- NIPAL2 (NIPA like domain containing 2)
- RNF122 (ring finger protein 122)

Decreased expression (19):
POLR2I, TMEM147, ANKRD7, IGLL1, COX6B1, DDX43, LIN37, AKAP4, ADD3, ADAM3A, TBCB, PIWIL1, DPEP3, PCOLCE2, GID4, NFE2L2, KDM4D, EFCAB11, NACA2
